Organism: Homo sapiens
Source: Harmonizome dataset Carcinogenome Chemical Perturbation Carcinogenicity Signatures
Set type: small molecule perturbation
Association: gene-small molecule perturbation associations by differential expression of gene following small molecule perturbation
Measurement: gene expression by L1000 assay

Increased expression (21):
- NUDT9 (nudix hydrolase 9)
- CCL2 (C-C motif chemokine ligand 2)
- MYLK (myosin light chain kinase)
- LCN2 (lipocalin 2)
- INPP4B (inositol polyphosphate-4-phosphatase type II B)
- AGL (amylo-alpha-1,6-glucosidase and 4-alpha-glucanotransferase)
- HLA-DMA (major histocompatibility complex, class II, DM alpha)
- SSBP2 (single stranded DNA binding protein 2)
- LYN (LYN proto-oncogene, Src family tyrosine kinase)
- CCNH (cyclin H)
- HLA-DRA (major histocompatibility complex, class II, DR alpha)
- SCRN1 (secernin 1)
- VGLL4 (vestigial like family member 4)
- SOCS2 (suppressor of cytokine signaling 2)
- JADE2 (jade family PHD finger 2)
- TIAM1 (TIAM Rac1 associated GEF 1)
- CYCS (cytochrome c, somatic)
- MCUR1 (mitochondrial calcium uniporter regulator 1)
- BPHL (biphenyl hydrolase like)
- CHAC1 (ChaC glutathione specific gamma-glutamylcyclotransferase 1)
- GPER1 (G protein-coupled estrogen receptor 1)

Decreased expression (20):
IARS2, TMEM109, ADI1, FIS1, FASTKD5, C2CD5, TRIB3, CASP3, NGRN, HSD17B11, CCNB2, TLCD3A, GNAS, TM9SF3, TENT4A, TLR4, PKIG, CRK, RPGR, PPP2R5E

Gene set: CRCGN013_HEPG2_24H:G20
piperonyl-butoxide 20.0 um perturbation at 24 h in HEPG2 (Carcinogenome)
